CD2AP
Homo sapiens, Harmonizome dataset CM4AI KOLF21J CRISPRi Gene Perturbation Atlas

CD2-associated protein. This gene encodes a scaffolding molecule that regulates the actin cytoskeleton. The protein directly interacts with filamentous actin and a variety of cell membrane proteins through multiple actin binding sites, SH3 domains, and a proline-rich region containing binding sites for SH3 domains. The cytoplasmic protein localizes to membrane ruffles, lipid rafts, and the leading edges of cells. It is implicated in dynamic actin remodeling and membrane trafficking that occurs during receptor endocytosis and cytokinesis. Haploinsufficiency of this gene is implicated in susceptibility to glomerular disease. [provided by RefSeq, Jul 2008] (NCBI Entrez Gene Database, 23607)

Set type: gene perturbation
Association: gene-gene perturbation associations by differential expression of gene A following perturbation of gene B
Measurement: gene expression by RNA-seq

Increased expression (305):
PPM1M TTC16 CYP2E1 NLRP2 REM2 FGF4 CTU1 CCDC88B TF DENND6B CLIC2 WDR93 MAFB ABCC8 GABRR3 CDC20B SACK1A NLRC4 SIK1 PADI4 IRX1 SLC44A4 ABI3BP OTOGL SLA
IFI16 GABRA2 ARGFX TDRD7 ABCD1 ARL5C KASH5 TCL1B GNMT PLA2G4B ATMIN ARSI ENPP3 MYT1L RGS9BP EFHB OR1F1 NPFF PCDHA3 MLLT3 XPNPEP2 TMPRSS11D IZUMO4 MEP1B MTNR1B
IZUMO1 TMEM229A SMPDL3A CYB5R4 RASL10A GJB3 SPATA46 FOXR1 AIFM3 OLFM4 OLFM1 FAM86B2 GYPB TGFB3 KCNRG CA1 DTX3L ASMT TRPV5 TMEM100 NME8 ADTRP DNAJC5G SLC6A3 NPAP1
CTRL HES7 IZUMO3 SERPINA12 PLIN4 NCMAP NXPH3 TRIM15 UPB1 RASSF10 PEAR1 RGL4 CIROZ ACOD1 PLPPR4 LOC122539214 TMEM275 GPAT3 STING1 IRAG2 ST6GALNAC3 GPX2 MYH8 LDB3 C20orf202
MUSTN1 TMPRSS5 IGSF22 POU2AF3 SLX9 ZC3H11C STRIT1 SPMIP8 NPIPA6 LOC124903233 H4C14 SMIM31 CLTRN NUDT4B PEAK3 MAJIN CHCT1 GARIN1B RNF227 CPLANE2 PRPF40B IMPG2 KCND3 C1orf162 STYK1
TMEM236 NR1I3 CATSPERD CD79B IL31RA THPO CRLF1 VIT CCDC17 TUBA3E TFPI PCDHB10 PCDHB13 ADGRG1 SLC45A2 SPATC1 ADORA2A FAM228A GATA4 FAM107A CFAP52 ABCB11 NPIPB7 THSD7B HAL
PLEK2 PLB1 MYOT CFAP43 GHRHR SVEP1 AGBL4 GAL3ST2 TSNAXIP1 SLA2 MRLN DNAH10 NLRC3 ETNPPL ARR3 IL21R INHA FBP1 SH2D4B SNX31 ZNF365 APOD TRPM1 TRPM8 NAT16
CLCA1 ACTR3C CARNS1 AMER2 TBC1D28 KPNA7 NBPF8 KRT15 OR9Q1 G0S2 RANBP3L CSRNP1 MORN5 PRSS38 PRSS33 NT5C1B DAW1 DPH1 ANAPC2 ADGRL4 LAMB3 TM4SF19 ADAM11 FBXO10 DRC1
RBM20 PLCL1 P2RY13 BCO1 TEKT3 GRIN3A KLK15 TEX12 RHBDL1 RELN PTGDS LRRC15 HLA-DQA1 CEL ITGB7 SYT5 KCNIP3 SPHK1 OR5AN1 MYL3 SERTM1 HIC1 SLC22A7 CHRNB2 ZSCAN22
KIF20A LEP FGF6 ATG4A TMC8 CD68 ATP8B3 YY2 SHD NCCRP1 FAM216B RGPD4 BCAT1 VCX ASGR2 SHISA5 PRSS22 CD19 HIGD1B PM20D1 CLNK AZU1 AMDHD1 NLRP5 GREM2
GALNT5 EFEMP2 GPD1 EIF3CL WNK4 IL17C MRGPRX3 CD36 DRP2 GADL1 COASY PPHLN1 RGS9 PKN2 RCOR3 ARHGEF25 RBM27 BORCS6 HLA-DRA DNM3 CSTF2T CHCHD2 ERF PDE3B USB1
GPC5 ARPC1B AIRIM SAMD4A ATPAF2 CBR3 SLC27A6 MAPKAP1 GNE SPNS2 ASXL1 TPM4 PRDX3 ESCO2 TLN1 AKAP8L GRM7 TMEM163 CCDC28A KAT6B MARCHF4 ACACB CTTNBP2 PDIA3 HLA-DOA
SAMD12 ATP6V0A1 UST SUPT4H1 CEBPZ

Decreased expression (177):
GNB1, CDK5R1, MGAT3, CD2AP, MNS1, PLAAT1, ATM, PFKFB2, CFAP91, DHODH, GPR171, NPTXR, MARCHF11, SCTR, TMEM234, PRR15, FAM133A, CIC, ZNF618, IFT172, OLFML2B, GTPBP1, GNAQ, ITPKB, LY6G5B,
PRDM11, IFT57, DEMA1, FLT1, MLLT6, RUNDC1, GPX3, BICRA, SCO1, HNRNPDL, CXADR, NCOA3, CHPF2, ZFP2, TRAIP, CREBZF, TIGD7, HMCN2, GMPS, ZNHIT2, PRR7, MATN4, NANP, CADM3, AGA-DT,
NPIPA5, PIERCE2, SGCZ, GDF3, TMPRSS11E, ETV7, H4C1, RASAL1, GUCA1B, GAS1, CILP2, SLC26A3, PCDHA9, PTGES, NANOS1, CRB1, HGF, ELF4, BMP8A, HSD3B7, TCL1A, LIN37, CYP1B1, C9orf153, PCDHA1,
SMCO2, WBP2NL, IFI35, PLSCR2, MT1M, KLHDC8A, ZNF132, DENND1C, PLET1, KIFC2, KANK3, BANK1, TMEM154, VILL, OR2F1, SCUBE1, CYGB, MMRN2, ZNF540, LKAAEAR1, IRX3, PRH1-TAS2R14, HLA-DQB1, HHIPL1, FGF11,
KLHL3, LITAF, CMTM7, CASP8AP2, CAV3, ZBTB22, GGT1, BFSP1, NR1H3, GPX1, ZHX2, CASK, MTFP1, LIPE, ZMIZ1, PHF20, ARFGEF1, LTV1, CHCHD5, OSGEPL1, MCOLN2, MFGE8, UGCG, ZBED8L, EPHX1,
TRIM45, TMEM25, MYCBP2, RNF169, FIP1L1, RPP40, PPP1R13B, HEMK2, TRIQK, ADA, RBM48, APOBEC3D, MEGF10-DT, NEURL1, CSGALNACT1, RAB32, PTGR2, UBE2I, TMEM198, ZBTB48, CRB2, FNDC4, ZNF284, TNXB, NAALADL1,
TBC1D13, AMY2B, ZNG1F, PGBD2, NME9, KLC1, ISY1, TANK, CXXC1, TIGAR, SPG21, HMGCS1, SLC3A2, ADAMTS8, CRABP1, TWF1, VAMP3, TRAPPC2B, RAC3, RAB8A, SMARCAD1, RPS6KA6, ARHGEF26, CCDC180, SOHLH2,
BKGD, RARS2
